# CPC014 ASC 24H-k784-3188-10.0

Organism: Homo sapiens
Source: Enrichr library LINCS L1000 Chem Pert
Set type: genes differentially expressed after treatment with a drug or compound
Resource: https://clue.io/

Up-regulated or higher (43):
ADAR AGRN AHNAK AMACR ARHGAP19 ATP1A1 BBS10 BHLHE40 BMP3 C6orf47 CCND1 CCND2 CDC20 CDK10 CGGBP1 CIZ1 CLCN7 CLDN7 CLTA DBI DDX4 DYNC1LI1 EP400 ERAP1 FMO2
FZD1 GFAP GLRX5 GMNN GUF1 HDAC6 HSPH1 KIRREL1 LBR MBD3 MFSD1 MSH6 NOL3 NRF1 PTK2B RASGRF1 TRPV6 VAT1

Down-regulated or lower (114):
ALG12, CPSF7, CORO1A, GZMK, AKT1, DEGS1, COA1, LSR, CHRNA4, FBXO11, IFI44L, EEF1D, ATP5MJ, GRK3, ALDH18A1, CROCC, DUSP3, TRIM13, ZNF83, IKBKB, ACAA2, ACADL, LAGE3, CDH2, BTN3A1,
TOP2A, CDC16, CAP2, ATP8B2, MUC1, PLXND1, DNAJC22, NRG1, HBB, AKT3, STAT5B, CNOT8, MVB12B, CACNB2, ELAVL1, ADI1, IGF2R, ZSCAN2, RPA1, DTX2, BAD, LAMP5, BHMT, BCLAF1, CDKN2D,
ABCC5, ARPP19, PIGB, RREB1, C2CD2, SORBS3, CDC25A, BNC2, IGFALS, COPZ1, CES3, GLP2R, OXCT1, IL22RA1, TIMM17B, PTPN21, FGF18, ZNF821, CDKN1B, BTBD3, UMPS, FAM50A, CNOT3, PRY, KYAT3,
CYP51A1, ITGB2, ATP8B4, ZC2HC1C, IPO7, ESRRA, PRR16, BCL2L10, GPATCH3, FAM120A, CDK13, CYTH1, ALDH9A1, ATP2C1, CMPK1, CLEC1B, IL17RB, ATP6V0C, ALDOA, HNRNPUL2, TP53, MYL9, ZNF862, CD7, GGA1,
IFNW1, CDKL5, NUP133, FASTKD1, CPNE3, FTSJ1, CDC14B, GABRG2, C5, CD86, RFPL2, SPINK2, AGXT, KAT7
